Gene list: Isoxaflutole Quizalofop-P-Ethyl Mesotrione Heparg GSE114573 1
Species: Homo sapiens
Database: Enrichr library RNAseq Automatic GEO Signatures Human
Study: GSE114573
Set type: genes differentially expressed between conditions of a GEO RNA-seq study

Up-regulated or higher (250):
ABCA8 ABCC9 ABHD17C AC016712.1 AC129778.2 ACADM ADAMTS5 ADGRB3 ADGRL3 AGPS ANGPTL3 ANK3 AP000275.65 ARFIP1 ARPC5 ARPP19 ARPP21 ARRDC3 ARSB ASF1A ATP8A1 BAG5 BCRP2 C1QTNF2 C5orf63
CADM1 CALM1 CAMK1D CAMK4 CBX5 CCDC43 CCDC50 CD200R1 CD36 CD83 CDH18 CDK5RAP2 CEP70 CFAP47 CILP CLIC5 CLTC CNOT6L CNTN5 COL12A1 COL4A4 COL8A1 COMMD3-BMI1 COQ3 CPED1
CPNE4 CPS1 CREG1 CRYAB CSE1L CSTF1 CTR9 CYBRD1 CYP51A1 DAB1 DDX18 DERL1 DIS3 DNAAF11 DNAI4 DNAJC9 DOCK7 DSTN EIF1AX ELMOD2 ELOVL7 ENPP1 ENPP7P12 EPYC ERLIN2
ERMP1 EXPH5 EYA4 F2RL2 FABP1 FAHD2CP FAM161A FBXO4 FHL1 FKBP3 FMN1 FRAS1 FSTL1 FUZ FYN FZD4 GALNTL6 GGCT GMNN GNG5 GOLGA8H GPAM GPRC5A GTPBP10 GUF1
H2AC19 H2AZ2 HAO2 HAPLN1 HMGCS1 HMGN1 HNRNPA2B1 HNRNPA3 HNRNPD HSD17B6 HSPE1-MOB4 IDI1 IFT25 IFTAP INPP4B JAM3 JPH2 KBTBD2 KCTD16 KDR KIF5B KNL1 LAMA4 LBR LPL
LUM MAD2L1 MBIP MBL2 MEOX2 MET MFAP5 MLLT3 MPZL2 MREG MSANTD3-TMEFF1 MSRB3 MT-ATP6 MT-ATP8 MT-CO2 MT-CO3 MT-CYB MT-ND1 MT-ND2 MT-ND4 MT-ND4L MT-ND5 MT-ND6 MTATP6P1 MTND1P23
MYL12B MZT1 NAA30 NBDY NDST4 NELL2 NHLRC2 NINJ2 NLRP4 NPC2 NRXN3 PAFAH1B1 PCDHA12 PDE8B PDGFD PFDN4 PGGT1B PHGDH PIGM PIK3R1 PKP2 PMAIP1 POLE3 POSTN PPIAP22
PPP1R3C PRAF2 PRKG1 PTPDC1 PTPRR PURB RAB1A RAPGEF2 RB1 RDH10 RLIM RNF157 RP11-298A10.1 RP11-435I10.4 RP11-561B11.2 RP11-78F17.3 RPL36A-HNRNPH2 RPL41P2 RPS26 RUNX1T1 SAMD5 SAR1A SBDS SCD SCEL
SECISBP2L SEMA3D SEPTIN10 SEPTIN14P19 SETD7 SHOC2 SLC16A1 SLC25A32 SLC7A8 SLCO1B3 SLITRK6 SMC2 SMU1 SNRPF SNTB2 SPARC SPC25 SPCS3 SPOPL SSR1 SSR3 ST7 STK17A SUPT20H SUSD2
TCF4 TCIM TENT4B TFCP2L1 TGFBR1 TLK1 TM9SF3 TMEM178B TMEM81 TMEM98 TMSB15A TWSG1 UAP1 UCHL3 UHMK1 UQCRH VDAC2 VPS35 VPS4B WI2-1896O14.1 XPO1 ZCCHC3 ZNF600 ZNF607 ZNF681

Down-regulated or lower (250):
AC007192.4, AC093162.5, ACTL10, AFP, AGAP3, AJUBA, ALDH1A2, ANAPC2, ANK1, ARHGAP19-SLIT1, ARHGEF10L, ARRB1, ARRDC2, ATG4D, ATXN7L1, ATXN7L3, B4GALNT3, BCAS1, C1QTNF8, C20orf144, C22orf46P, CA15P1, CABLES2, CAPN5, CARD10,
CCAR2, CCDC142, CCDC78, CCL20, CCN5, CD101, CD37, CDHR5, CDK10, CELSR1, CENPT, CEP170B, CES2, CHEK2P2, CHPF2, CISD3, CLASRP, CLDN7, CLDN9, CLIP2, CRACR2B, CREBZF, CTIF, CYTH2, DAZAP1,
DDX39B, DEDD2, DHRS4L1, DIS3L2, DNM2, DNMBP, DRD4, DUSP28, DUSP8P5, DUX4L34, EEF1D, ELF3, ELFN2, EPHB4, EPS8L2, ESRRA, EVL, EXTL1, FAM135B, FAM20A, FBXO32, FBXW4, FEZF1, FO538757.1, FSBP,
FUT2, FZR1, GADD45B, GAPDHS, GCGR, GET4, GGN, GGT8P, GIGYF1, GLI1, GOLGA2P10, GOLGA2P7, GOSR2, GPR37L1, GPRC5B, GPX4, HCN4, HDGF, HEXIM2, HGS, HHAT, HOXB13, HSD17B1, IFT140, IGFBP3,
IGFL1P1, IGSF5, IRF3, ITPR3, KAT2A, KIAA0513, KIAA1614, KIFC3, KMT2D, LAMB3, LCTL, LRRC14, LY6G5B, MAFK, MAMDC4, MAMSTR, MAN2C1, MB, MED12L, MEIS2, MIGA2, MLPH, MROH1, MRPL23, MRPL38,
MRPS11, MTMR11, MTSS2, MUS81, MYO15B, MYOF, NAGS, NFE2, NFKBIB, NFKBIZ, NGF, NKAIN3, NOP2, NOS3, NSMF, NTN5, NUDT13, OSBPL2, PAPLN, PARP3, PAX8, PDE9A, PFKFB3, PGGHG, PGPEP1,
PHETA1, PIGZ, PLXNB1, PLXNB2, PPIP5K1, PPM1F, PPP1R13L, PRCD, PRICKLE4, PRKRIP1, PRRG2, PRSS23, PSAPL1, RABEP2, RAC2, RAD52, RNF103-CHMP3, RNF44, RP11-1023L17.2, RP11-12A20.6, RP11-252A24.2, RP11-307N16.6, RP11-403F21.4, RP11-467J12.4, RP11-474G23.1,
RP11-498E11.2, RP11-767N6.2, RP11-974F13.5, RP5-966M1.6, RRAD, RUSC2, S100A2, SAMD4A, SERPINA5, SEZ6, SH2B1, SLA2, SLC25A29, SLC2A6, SLC6A16, SLC75A1, SMAD3, SMG5, SNX32, SPACA6, SPATA25, SPATA33, SPEN, SPTBN5, SRPK3,
STAP2, STAT6, STK25, STX1B, SYNJ2, TAFAZZIN, TANGO2, TCF7, TCIRG1, TEN1-CDK3, TENM1, TGFBI, TGIF2-RAB5IF, TMEM132A, TMEM240, TMEM51, TMEM63A, TMPRSS9, TMUB2, TNFAIP2, TNK2, TP53I11, TRIM41, TRIO, TSPEAR,
TTLL6, TYSND1, U47924.6, UCN, UFD1, UGT1A2P, ULK3, UPF1, USF1, USHBP1, USP43, VPS28, VPS9D1, WDR6, WWC1, ZBTB17, ZBTB40, ZFHX2, ZIC1, ZNF250, ZNF274, ZNF488, ZNF554, ZNF653, ZNF815P
